Perturbed factor: Atoh8 (DataSet_11_011)
Species: Mus musculus
Database: KnockTF
Method: differential expression after knockdown or knockout of a transcription factor or cofactor; direction is not given

Most changed genes, in the source's order (500):
Reg4, Abcc4, Cck, Mreg, 9230114K14Rik, Serpina1c, Cttnbp2nl, Iapp, Stbd1, Tmem170b, Tmem9b, Man2a1, Cep55, Gas2l3, Slc7a11, Mctp2, Pglyrp1, Ifitm1, Egr1, Asah1, Mfsd1, Depdc1a, Zdhhc21, Frmd6, Trp53inp1,
Chac1, Mki67, Dmkn, Sertad4, Lrg1, Mthfd2, Rnf152, Rnase1, Crisp1, Ugt2b5, Emp2, Trib3, Ccl2, Blmh, Cth, Celf5, Aurkb, Serpine1, Ms4a10, Cenpi, Dmbt1, Ncapg2, Mad2l2, Slc35g1, Alg10,
Apmap, Pofut4, Ifitm3, Igf2bp2, Pbk, Kif20a, Neat1, Plk1, Glrb, Ccnb2, Lig4, Nuf2, Kif22, Tgfbr1, Ccna2, Snap23, Rrs1, Rad51, Capn2, Tk1, Keg1, Cdk1, Bambi, Eif3k, Dcun1d4,
Ect2, Kntc1, Shisa2, Birc5, Fstl3, Bmper, Tmem163, 4931408D14Rik, Bdh2, Trp53i11, Plk4, Psph, Gc, Tapbp, Uhrf1, B230219D22Rik, Ugt2b36, Marveld2, Stard3nl, Gpd1l, Parm1, Ppp1ca, Cenpl, Mmp3, Ostm1,
Prc1, Hmmr, Pik3r3, Lonrf1, Nap1l3, Plek, B4galt4, Mgarp, Sprr2h, Mpzl2, Myc, Cnn2, Dhrs3, Ccdc47, Prg4, Ankrd1, Gpt2, Tnfaip2, Anln, Psat1, Asns, D030056L22Rik, Prrx2, Acsf2, Rcan2,
Farsb, Znfx1, Gdf10, Slc1a4, Cdca8, Ndc80, Pcgf3, Snx6, Abcc1, Melk, Serpinb11, Sgms2, P4ha2, Kif11, Slc40a1, Shcbp1, Trim31, Etv5, Espl1, Setd7, Cmbl, Ace2, Bub1b, Cdc6, Tgfb2,
Spag5, Sec16b, Spc24, Grk5, Fbxo5, Tgfb3, Iigp1, L2hgdh, Ces2e, Kif4, Mcm3, Kif23, Cdc42bpg, Aqp1, Apoa1, Cdc20, Hpse, Gmnn, Agpat5, Gys1, E2f7, Tmem86a, Blm, Capza2, Ckap4,
Cbfb, Ano3, Scamp1, Il18rap, Parpbp, Hdac4, Stil, Mlf1, Lifr, Trpc1, Maff, Hps4, Serpina1b, Lancl2, Haus4, Ckap2l, Dusp14, Knstrn, Fgfbp1, Cox19, Fos, Mfhas1, F3, Pik3c2g, Txnrd3,
Slc7a5, Hsbp1, Rnf181, Selenbp1, Rad51ap1, Afap1l2, Leprot, Atf5, Gbe1, Nab2, Lancl3, Tifa, Tmem123, BC055324, Eno2, Dhx35, Tmem117, Ncapg, Itgb6, Trim47, Nedd4, Mpc1, Cbx6, Nup35, Rnase4,
Racgap1, Pdgfb, Timeless, Sprr1b, Oxct1, Abcc2, Dcxr, Ptgs2, Glipr2, Fbxo2, Vwa1, Tmcc2, Pck2, Slc26a2, Fxyd5, Gdap10, Adi1, Tcp1, Vegfa, Adamts1, Sord, Pold2, Sesn1, Lonrf3, Prr11,
Tbc1d20, Phtf2, Golph3l, Cd200, Cenpq, Cbr2, Asb13, Cdkn3, Cyp17a1, Crnkl1, Rock2, Nrarp, Tab2, Hirip3, Fnip2, Pcmt1, Rab11fip5, Dbi, Tbc1d8, Cenph, Spdl1, Dcbld2, Tbc1d2b, Pcsk1, Cdc42ep3,
Adsl, Pfkp, F2rl1, Rab30, Rnf185, Hmgcs1, Guca2a, Ndrg1, Igfbp4, Ddx59, Ube2c, Tmem87a, Zdhhc24, Csrp2, Lcp1, Ahr, Wnt7b, Fbxo33, Ubac1, Lyz2, Cks1b, Slitrk6, Eml4, Mnd1, Ube2m,
Nfe2l1, Plcl2, Oaz1, Fgf21, Add1, Pdlim2, Nusap1, Sphkap, Cyp2c65, Fam32a, Nceh1, Nampt, Ddit4l, Cry1, Pgm5, Golga7, Arhgef39, Il33, Aldh1a1, Sgk2, Lcn2, Depdc1b, Hmgb2, Nup54, Foxd1,
Spred3, Ttk, Slc10a7, Ercc6l, Cks2, Ccdc77, Socs3, Rnf19a, Ube2o, Arl5b, Cand1, Mcm5, Arl6, Cldn12, Rsl24d1, Top2a, Ung, Mtbp, Mthfd1l, Tulp2, Bhlhe40, Tbc1d9, Iffo2, Trpm6, Lamc1,
Jak2, Relb, Eda2r, Cpped1, Serpinb7, Fas, Trib2, Ttyh3, Phf10, Dkk1, Pam, Rps6ka5, Enpep, Pdxp, Pycr1, Senp2, Oat, Iigp1c, Phlda2, Gabre, Fabp7, Acad11, Naga, Rdh11, Ifrd1,
Nckap5, Nupr1, Aldh1b1, Bdnf, Sytl2, Arl4a, Hycc1, Samd5, Bex2, Ier3, Wtip, Aldh1a7, Tmem171, Ncapd3, Arid5a, Mtus1, Pilrb1, Pole, Cox7a1, Ly6a, Arl15, Cenpe, Gch1, Gsr, Anp32e,
Irs1, Gata5, Lactb2, Tiparp, 4930579G24Rik, Kif18b, Mcm4, Vps45, Tcof1, Cfl2, Tti1, Naip5, Egr2, Myzap, Mad2l1, Ska1, Plekhg1, Gadd45g, Slco4a1, Prkar2b, Slc5a3, Rhod, Eif4ebp1, Furin, Glud1,
Lrrc8c, Lig1, 2810408I11Rik, Gpc1, Cryab, Fxyd3, Gata3, Glis3, Cenpw, Atp6v1d, 2010315B03Rik, Rpa3, Cdc25b, Arl2bp, Cdca5, Ovca2, Icam1, Cdkn2d, Gem, Dennd1b, Srsf6, 1110046J04Rik, Osbp, Rwdd4a, Rasgrp3,
Bnip3, Olfml2b, Epha7, Zbtb38, Ttpal, Ccng1, Spon2, Clybl, Ptger3, P4ha1, Vps33a, Gk5, Pbld2, Plcxd3, Cited2, Fat4, Zwilch, Lyz1, Gda, Hmgcl, Ralgps2, Glyr1, Rad18, Antxr2, Dpy19l4,
Bcl6, Zdhhc2, Wee1, Gramd2b, Coq2, Fam199x, Gsdma, Hyi, Atp6v0e2, Mrpl43, Cfi, Rfc4, Erlin2, C1galt1, Coro2b, Aspm, Cyp39a1, Enkd1, Rrm2, Slc25a30, Hk2, Ppm1b, Cyp3a13, Siah2, Ttyh1
